Organism: Homo sapiens
Source: Harmonizome dataset NIBR DRUG-seq U2OS MoA Box Gene Expression Profiles
Set type: drug perturbation
Association: gene-drug perturbation associations by differential expression of gene following drug perturbation
Measurement: gene expression by RNA-seq

Increased expression (993):
SPRR2B, FTH1, UPP1, SPRR2A, OCIAD2, CD63, EIF1, SPINK1, ATP6V0D2, SQSTM1, SPRR2D, TRIB3, CPAMD8, KLHDC7B, ATF4, CEBPB, SDF2L1, PTGS2, UBC, RPL37, TMED10, HTN3, TMBIM6, CXCL8, MAP1LC3B,
SLC3A2, SSX4, GULP1, BEST1, TSLP, PPIB, SERF2, TPT1, SARAF, RPL26, NR4A2, DGKI, PFDN2, TREM1, RPL4, RPL36AL, DNAH10, OSTC, RPL23, MMP10, HSPA5, SFTPA2, NUPR1, GMNN, TM4SF1,
RPL9, B2M, DCDC2C, RPS4X, MMP3, SEC61B, RPS24, RPL31, GDF15, MANF, MTCH2, MYCT1, EEF1B2, VIM, SEC61G, SERP1, TMED2, CANX, CD300LB, COX7A2L, NDUFA6, RPS6, LTAP1, IL1A, CTSB,
DSTN, RPL7, AIMP2, HERPUD1, CAMTA1, RTN4, SELENOK, SSR2, CYSTM1, MAFG, DERL2, RPL19, DNAJB9, EEF1A1, LY96, DDIT3, DAD1, RND3, NANS, STX3, MCFD2, ANXA5, RNF181, WBP2, MT2A,
ITM2C, SELENOS, RPS8, DAZAP2, LEPROTL1, RPS27A, ATP6V0E1, ATP6V1G1, MYL12A, ARF4, PPP1R15A, NACA, GLRX, SUN3, ZFP36L1, COPA, RPS3A, OLAH, DBI, EIF3L, NOP10, HMOX1, CCL20, MMP1, BEX2,
SURF4, CD9, LARP6, UBE2D3, VAT1, KDELR2, CDK2AP2, MIMS1, SCG5, RPL22, XBP1, NOP53, ZFAND2A, RPL11, XAGE1A, PEA15, CEBPG, UBALD2, RPL15, AUP1, RSL24D1, FBXL13, YWHAB, LSM3, CNIH4,
SSR3, PDIA6, PDIA3, OSCAR, GADD45A, LAMA1, SOD2, KDM7A, GORASP2, LCN2, RPL3, OSER1, CXCL3, RPS23, ELOC, YBX3, NOL7, LURAP1L, HTN1, RNMT, NDRG1, TARDBP, MAP1LC3B2, RNASE1, MTHFD2,
GABARAPL1, RPS13, DERL1, RPL12, LSM5, JMY, TCEAL7, NDUFA12, RPL38, TXNDC5, RPL6, CXXC1, SLC38A2, ATP6V0B, EIF3M, IER3, TMED3, WDR45B, CREBRF, GTF2A2, MCTP1, KCTD5, BTN3A3, SLC25A5, NPC2,
NAP1L1, RPS20, VMP1, GTPBP2, ITGB5, GPR137B, MAD2L1BP, RPN2, BFAR, TOM1, PSMA3, RBCK1, SLFN5, ARMCX1, BTG1, ISCU, KLHL24, IRF2BP2, SPCS1, RAB32, NGF, AAK1, GCNA, TMEM258, WDR6,
COX5A, CLEC1B, RACK1, FOSB, SEC24D, AEN, DDIT4, PIM3, SLC39A14, ATP5PD, ZNF655, TGIF1, MAFF, TMEM200A, SAMD4B, FLII, PNRC1, UCHL3, SSR1, TNFRSF10B, RNF145, VEGFA, CD44, GALK2, MMADHC,
ATP5PF, NIPAL4, SPCS3, NDUFB4, GHITM, NBDY, SLC35D2, RNF10, TIMP1, TSC22D1, GNPDA1, POMP, RPS2, SNRPD3, EEF1D, LACC1, SAP18, RCN1, SRP19, SLC6A8, NME2, BEX4, HYOU1, GFPT1, CLDN1,
SYVN1, GOLGB1, HSPA9, MYC, COX6C, TXNIP, MKX, CCNB1IP1, IL6, ATF3, PTRH2, PYURF, ARSG, PARP11, SMIM26, PLIN2, SYPL1, NEURL3, PFDN5, SF1, RPL10A, RCAN1, SESN2, SLIRP, BOD1,
ETV5, LOX, PLPP5, TM2D1, ATP2B1, PSMA5, HBP1, FTL, LAMP2, PSMB1, RPA3, ZNF554, SLC39A13-AS1, PSMB4, NDUFAB1, CDH4, RPS27L, MPLKIP, PPP1R42, ZCRB1, SLC1A5, MORF4L2, RPL36A-HNRNPH2, NFIL3, SND1,
CIAO2A, AKNA, LAMTOR5, ANTXR2, FDPS, SRI, WASF2, HSBP1, ANKRD28, HEBP2, LAPTM4A, HSPE1, WIPI1, TRIM25, NFE2L1, LRRC75A, RAB7A, CD164, PRDM16, AKR1A1, SPG21, MRPL51, KANSL1, GNS, PROX1,
NDUFC1, NFKBIA, TUSC3, TULP3, MRPL15, SLC38A1, NUCB2, RPL5, EIF5, PPP1R2, COA6, TRAM1, TMED5, CNIH1, LRRC37B, EMC3, RAB1A, GOLGA2, TMEM41B, TMEM33, PSMG2, SLC44A3, GOLT1A, OTUD1, TIMM9,
SLC20A1, DNAJB11, CHMP1B, SMIM14, PREB, TM4SF19, GSTO1, SNRPD2, ERO1A, NR1D1, SHMT2, CYB561, SREBF2, ABL2, IER3IP1, HSPA6, CCPG1, MIS18A, INO80D, CCNT2, PPP1R1C, SAT2, BHLHE40, FBXO17, TFPI,
VSIG2, SLC35B1, PSMA2, WDR45, MRPS15, RPL7A, PRR9, KLHL21, CXCL1, HMGA1, LSM1, TAF9, TMA7, RBM39, M6PR, LMO4, DYRK3, RPL14, RGS2, SP140, HSPBAP1, PTCHD4, ANKRD10, YPEL5, FOXJ2,
CISD2, ATP6V1D, EGFL7, TMEM267, TMED7-TICAM2, CCDC50, ARRDC4, KRT10, COMMD7, FAM177B, TFG, DDX17, EIF3K, PGM3, RRAGC, RTL8A, HYPK, EEF1E1, SLC39A7, RHOQ, TMEM161B, CRELD2, TNNC1, DHRS3, SLC43A3,
PRDX4, TMEM167A, NT5C3A, DORIP1, SLC33A1, PNPLA8, AKR1B10, SYF2, ZFAND3, CITED2, EDEM1, ZBTB21, MCEE, OCIAD1, BBC3, KIFC3, PCNP, WAC, ALG5, SRPRB, RAB5B, SLC2A3, UFM1, NDUFAF2, PTP4A2,
FOS, RAB5IF, RB1CC1, SUB1, VPS37A, NCKAP1, SPX, EIF4B, B4GALT5, PTGES3, KCNH8, NUDT21, SDCBP, UBE2E1, POLR2K, RELB, CARD18, ITPR2, LPCAT1, DDX10, CNBP, BET1, SLC7A11, HDAC9, HSP90B1,
LARP1B, ARMC10, LPIN1, CDK2AP1, NDUFV2, TNFAIP3, ZNF697, YIPF4, ADIPOR1, MRPL33, MEX3B, INSC, TRMT11, DCTN6, TMX2, ERO1B, RAB10, RRAGD, UBE2B, GOLGA8B, MRPL21, SATB1, SRP72, DGUOK, MFF,
FAM24B, FST, SLC6A9, ZFP36, DCAF4L1, KLF2, DNAJC12, DUSP12, PCID2, PYCR2, EIF3D, CHIC2, KCMF1, SERINC3, YIPF3, IFT20, THAP10, AHCY, SLC25A36, BLOC1S3, HLA-E, FN1, HDAC5, VAMP4, TMEM39A,
TXNDC17, PPP1R2B, HEXB, MOGAT2, RNF114, SOS2, ANAPC13, ARG2, RICTOR, ARHGEF2, YIPF5, AMIGO2, SDHD, PRKG1, DNAJC3, UFD1, AKR1D1, EIF3H, SESN3, MAGT1, HTATIP2, ACD, SH2D5, ABHD4, RGS17,
MRPL18, LETMD1, RPL35, ANG, MTMR14, RPS25, PELO, SSBP1, UFL1, MFN2, C14orf119, NBEAL1, LPXN, FBXO32, CGRRF1, CLTC, ISG20, IBTK, NFKBIZ, LZTFL1, SMIM15, RFFL, PRDX5, PABPC1, KDELR1,
FAM241B, SEC24A, DNAJC10, RTRAF, ATP5MC2, GOLPH3, FZD6, SPRY2, PSMB7, SLC2A13, CREB5, DUS4L, MMAB, AP1S2, RNF103, BCL2, B3GNT5, UFC1, CNPY2, CPEB4, LPIN2, IL6R, AP3D1, CKS1B, MGST1,
CERS6, ATP6V0A2, TMEM59, COX6A1, FRG1, TRIM4, JOSD1, ERP29, TMTC1, KRT34, PIGBOS1, SKP1, ASNS, SNX3, SLC35G2, ESF1, DSEL, SEC11C, CSNK2B, AP1AR, DDX43, TPBG, FSD1L, GLRX3, IDH1,
EIF1B, SEC62, PABPC4, SMOX, PELI2, RRAGB, TXNDC9, CPEB2, CCNH, CTSD, CHKA, TAF1D, PPP1R18, MTDH, SRPRA, CD22, GABARAPL2, MFSD2B, ARL8B, NSMAF, SUMO1, STARD4, PLAG1, EIF2AK3, LARP1,
KDM6B, ETV3, C1orf216, ITPRIP, HLA-B, CLINT1, BTG3, ARCN1, PARL, FIGNL1, SIKE1, REEP5, KDM6A, GOLGA4, CGGBP1, NBPF15, FOXD1, GAB2, CALU, JAK1, AHCYL1, C11orf96, ATG3, RPL23A, SEC31A,
CCDC91, UXT, SCAF11, RPL29, TMBIM4, CAMLG, NPC1, NMRK1, ERLEC1, SLAMF7, CMC2, UBE2D1, YTHDF1, ARPC5, EMP1, CAMK2N1, MT1H, ARRDC3, MFSD1, S100A11, ARFGAP1, RPL35A, NDUFC2-KCTD14, EIF3F, EXOSC1,
IGF2R, CLCN5, ADNP2, UBE2J1, DEFB118, NECAP1, THAP5, PDE8A, KIF16B, CUTA, DPM1, FAM241A, PEBP1, RPAIN, ALG10B, SEPHS2, UGDH, OSBP, RPL13A, CLCN3, EIF4EBP1, KLHDC2, ADM2, EIF4G1, NPIPB2,
TNFRSF9, RPL39, MXD1, FNIP1, RALA, CHMP2B, RPP38, VPS26A, DNAJC25, OGT, SUPT4H1, GLRX2, TIMM17A, NFKBIB, RAB28, CDV3, LGALS3, NFE2L2, CCDC30, ZFAND6, GOLT1B, UQCRB, MLEC, REEP3, MECOM,
FAM151B, CERS2, RPL26L1, C5AR1, MNT, DLGAP1, PDS5A, ATP5ME, GNL3, SLC38A7, TXNL1, IFI16, RPS21, ASB7, NUDCD2, RP9, ZFR, ADAM17, GANAB, SNIP1, COPB1, SS18L2, ACVR1, GPCPD1, CCDC90B,
PLGLB2, GNPNAT1, CWF19L2, FAM3C, ATP1A4, CSTB, CLIP4, ORMDL1, COLEC11, ATG13, KIDINS220, METTL18, STC2, CD163L1, SGK3, ID4, DESI2, CAMK2D, PTPRR, TMCO1, RPSA, ITM2B, YY1AP1, MSANTD3, GPHRA,
PTF1A, TMEM123, MRPS16, XIAP, CHORDC1, SLC30A5, KIZ, EEF1G, DOK5, HOXB9, KLF15, RNGTT, TAX1BP1, CAMTA2, ZNF622, THAP1, PLD6, PRKCE, PRIMPOL, TMEM60, HRK, BOLA3, SACK1G, WASHC3, SEC11A,
BAG2, ING1, TMSB10, RGPD8, SLC35E1, SERPINE2, TET2, FLVCR1, TATDN1, POLE3, VCPKMT, PKN2, ACTN1, COPG1, YWHAG, NUP42, TMF1, FKBP14, RNF13, ALG2, CPNE8, LRRFIP1, ARMCX5, C15orf61, RASSF8,
NRBF2, SLC43A1, DNMT3B, RAB13, CKS2, HPCAL1, OOEP, NAMPT, OPN3, MTSS1, CNOT2, TP53RK, COX7B, PSMB2, DYRK1B, SH3RF1, IL24, LRATD2, SLC9D1, RNF149, CDC37L1, ANKRD11, HIKESHI, NIFK, ANKRD50,
DHCR24, FAM53C, INHBE, COQ10B, WTAP, ASPRV1, LY6G5C, BBIP1, DNAJC19, IER2, ROBO4, DUSP16, ATL1, SLC25A44, AUH, NR2C2, FBXO7, LRRC8E, CAB39, HERPUD2, INSIG1, ASAP1, CACNA2D4, PELI1, TRIML2,
ZBTB38, TTC33, RPL27A, MAK16, DMRTA1, DIS3, STK40, ANKRD13C, FOSL1, SLC16A1, TCEA1, GOSR2, MKKS, MORN2, RIOK2, SLC41A2, CNOT7, C11orf58, ETF1, HSPA13, BLVRB, ERAP1, UBXN6, SNCA, EIF2B2,
DCBLD2, CEP83, RPS6KC1, RAMAC, PPIL3, MRPS33, HECTD1, YIPF6, ERN1, YTHDF2, SLC6A15, RNF11, HNMT, DNAH14, MAP3K7CL, FKBP9, ARFGEF2, SCOC, UNCX, RAB18, ARHGAP27, CCL3, RDH11, CHRNB1, YME1L1,
ABCA3, PIN4, SCD, TMEM87A, MBTPS1, PIP4P2, SAR1B, PAIP1, NSUN7, NSA2, MED8, PPP2CA, PHF3, NUS1, COPRS, ATG5, KIF13B, PRKAR1A

Decreased expression (1584):
KRT81, TUBB4B, TAGLN, JPT1, TUBB, THY1, POLR2L, ATOX1, ID1, COX8A, AP1M2, NDUFAF8, CENPM, RPS5, REXO2, GAPDH, HSPB1, OAZ1, TUBG1, TUBA1B, LAGE3, CCT7, HSD17B10, PRDX1, TMEM109,
RPS15, NF2, CRYAB, POLR2E, POLR2J, DTYMK, S100A2, TPM1, MYL9, LAMTOR4, RRM2, PDZD2, RPS3, LMNA, MYL6, CCDC85B, ECHS1, RPL37A, GPX1, RPL18A, SNRPB, TSPO, ASL, TPI1, POTEF,
NDUFB10, CDC20, POLR2F, KRT17, AP2S1, RNASEH2C, PPDPF, DHRS2, GUK1, PRPF19, TRIP6, LSM7, AP2M1, RASSF7, LGALS1, SRMS, PAFAH1B3, NDUFA11, MRPL30, TSPAN4, CST3, TK1, UQCC3, TFDP1, RBP1,
EIF5AL1, RPLP0, RPS14, METRN, TUFM, MRPL14, CAPNS1, TPM2, EEF1A2, MRPS34, PRPF31, GSDMD, CD81, MRPL12, BOP1, PHPT1, C19orf33, KRT75, RAB34, PTOV1, NCAPH2, KEAP1, TEDC2, TUBA3C, EIF6,
TRAPPC1, CKB, MTLN, PAQR4, GPC1, ZDHHC12, MFAP2, CAVIN1, PMEPA1, CENPX, TAGLN2, FHOD1, LOC112694756, TNNI3, IMPDH2, NOP56, PCSK7, PTGES2, VPS28, TIMM17B, CLPTM1L, POLD2, CLU, NDUFV1, TBCB,
TGM2, ERI3, PPP1CA, NAA38, RPL8, MDK, SYNGR1, TMEM9, MAP7D1, HDGFL2, MSRB1, MICOS13, HAPLN3, MYBL2, ARF5, MARCKSL1, MMP24, FIS1, PNKP, PLAUR, FDXR, METTL26, PSMC3, DCXR, HSP90AB1,
BCAR1, DPP3, IGFBP6, TXNRD2, TMEM160, HYAL2, BOK, TWF2, NDUFS7, DGCR6L, BIRC5, ZNHIT1, NT5C3B, L1CAM, HAPLN1, TCF19, TIMM13, RUVBL2, PSMD3, SSNA1, PLIN3, GSN, PDLIM1, HSPBP1, RANGAP1,
LRPAP1, HRAS, GALE, DNLZ, FSCN1, RUVBL1, CARHSP1, S100A10, SNRPN, PLXNB2, MVP, CPA4, SIVA1, TRAP1, ROMO1, AKR7A2, CYBC1, KRT8, YDJC, ENO1, CDCA3, CBX2, GALK1, CDT1, FES,
CCND3, INTS11, ETHE1, OXLD1, COMMD4, HDGF, URGCP-MRPS24, MAPKAPK2, POP7, E2F1, SERPINH1, PXMP4, DCTPP1, IMPDH1, EDN2, UBE2C, MTG1, NUDT16L1, TARBP2, PRDX2, ANAPC11, MMACHC, NAA10, BCL7C, RAB15,
BRAT1, DEF8, LOXL1, PGAM4, NAT14, GSTM4, DDAH2, ATP5F1D, C1QL1, S100A9, KRT18, STUB1, MRPS11, PFN1, AP1S1, NPLOC4, SUMO2, PTCD1, COX6B1, NTMT1, CNFN, AURKB, NDUFB7, SNRPA, MPRIP,
UBB, THAP7, CCM2, KRT80, ID3, CD151, UQCR11, XRCC6, PRPF8, PDXK, NHP2, COTL1, CISD3, PPP2R1A, NECTIN2, MYL2, IPO4, FSD1, METRNL, PMPCA, PDLIM2, HCFC1R1, SDC1, MCM3, FAAP20,
VPS72, OLFML3, SCO2, THOC6, PNKD, SYTL3, STX10, HNRNPD, SNX17, CCDC167, NTHL1, SLC33A2, MZT2A, CCNI, PLEKHG3, ROGDI, RAD9A, SF3B5, CENPB, ECI1, GPS1, PKM, FSTL3, PDLIM4, SELENOW,
MRPL23, HSPA8, BABAM1, MCM5, COX5B, PDLIM7, SCAND1, PPM1G, RRP7A, MEA1, FANCA, WDR46, PSMD2, SCARA3, PPIE, PMM1, UCP2, DNAJA1, RPS9, SERPINE1, PGK1, AP1M1, NT5C, SPTAN1, TUBB2B,
NDUFS8, NPPC, NAXE, MZT2B, CLEC11A, SCRN2, LY6E, FKBP4, SPATA33, GADD45GIP1, FLNA, TACC3, NEDD8, EIF4A3, NUBP2, SDC3, VKORC1, DNAJC5, CALM1, GNB1L, HMCES, STK25, CCDC9B, DBNL, GAMT,
SAC3D1, SLC29A1, FIBP, ACOT7, RMND5B, MLF2, TRIM28, NDN, CCND1, SNRNP25, NEK6, MOV10, RBM14-RBM4, NOC4L, RPS10-NUDT3, SZRD1, ARL2, MIEN1, GSTP1, APLP1, SLC39A3, MVB12A, LRIG1, TIMM10, GNB2,
TMSB4X, C1orf53, GAS6, PCLO, NME3, MYH9, EIF4E2, PPP4C, NME1, FUOM, C1orf198, TNNT2, IFITM2, IDH3B, MAGED1, RNPEP, TRAF7, COL16A1, TUBA4A, SLC66A2, SAFB, EFHD2, PTRHD1, GAS2L1, GINS2,
PACSIN3, ANXA6, MRPS7, TBCD, CDC37, SNX8, FUS, PCBD1, EIF3C, A1BG, CRIP2, USB1, CCDC12, MICALL2, HIRIP3, RNASEH1, PPM1F, PLEKHJ1, SYNPO, TMEM132A, PEX14, IFITM3, KCNJ3, BMP4, P3H4,
TLE5, MXD3, CNPY4, BCAT2, COL1A1, USP5, NME4, SLC25A10, CALR, PSMD8, HMOX2, KCNN4, MCM6, PARP2, DHX30, NIPSNAP1, OBSL1, MRPL4, CSK, UROS, RABGGTA, NRM, LAS1L, CSE1L, MYEOV,
CMTM3, SEMA7A, STOML2, AURKAIP1, SMG9, POLA2, TMEM238, STMN1, TUBA1C, ELAVL1, LAMA5, SMARCB1, MCM7, RPS28, ASAH1, THOP1, GTF3C5, CDCA4, EPHA2, PKMYT1, PRMT2, KIF22, EHBP1L1, NAP1L4, PSMB5,
AP4M1, C19orf53, SPEG, PHGDH, HDAC3, SHISA5, MTCH1, PRAF2, CCS, FARSA, SARS2, RPS27, DNPH1, HNRNPAB, ACTG1, UBTF, SUV39H1, CDK5, MRPL41, TAF6, EXOC3, SNRNP70, FAM50A, ASF1B, ANXA2,
CNN2, ELOVL1, PAXX, TOP2A, DMAC2, EIF3B, PSMB6, RPS10, NES, PDE4A, SNRPC, NR2F6, EVL, NDUFA13, SPARC, TMEM222, RHOF, MISP, MEPCE, MED16, C1QTNF2, RBM3, TMEM106C, ITGB4, TRPC4AP,
ZYX, CIAO1, ANXA11, MKI67, CINP, PGP, C1orf122, B3GAT3, P3H1, LPCAT4, LOXL4, RPL28, PCIF1, PTK7, PRXL2B, LAMTOR1, SLC22A17, PIMREG, PFKL, SPATC1L, C5orf46, KHK, GNAI2, PEF1, CHAMP1,
CADM4, CXCL14, APEH, CD320, FASTKD4, FOXP1, MAP2K2, TOMM40, SLC29A4, MAPK12, YIF1B, LINC02762, TIMP2, IL18, PLPP2, ATP5MC1, DBN1, SH3D19, SPC24, SPSB2, F2R, FBXW5, TRMT2A, STRA6, FJX1,
DDX41, HSD17B4, ECSIT, NUDT8, UQCRC1, LUC7L, RRP36, RAB8A, GPAA1, DDX54, EMC10, GLIPR2, BUD31, MCRS1, UNC13D, DCPS, ARHGEF40, CCNE1, IFRD2, RPUSD3, PCOLCE, DHX37, NDUFA3, CCDC24, MICOS10,
ZNRD2, ERGIC3, BIK, TSEN54, NELFE, S100A6, CDCA5, SLC2A4RG, EIF3I, WDR18, PAF1, POLDIP3, IDH3G, CSDC2, DNMT1, FOXO6, EDF1, CALM3, ASPSCR1, VCP, TINAGL1, KANK2, DAXX, AURKC, ANTKMT,
ARPC4-TTLL3, FZD2, FPGS, ARFRP1, TENT5B, TNNT1, SDHAF2, SSC4D, TEDC1, TGFBI, DYNLL1, FAAP100, BCS1L, HIGD2A, C22orf39, CCDC80, CLIC3, AXL, RITA1, MED24, TMEM256, TRAF4, TP53I3, POLD1, RRP1B,
LGALS3BP, GRWD1, DOK7, POLR3K, DNAJC9, HAUS8, ASMTL, PRELID1, TOMM22, MRPL57, CCDC137, ANAPC15, SF3B3, PINX1, RIPOR1, PCBP4, LSM4, DMAP1, HGH1, MCM4, ELOB, NUDC, SELENOO, TRIM47, HR,
TMED1, IDH2, BCL2L12, CLMB, ZNF511, ATG4B, CLPP, AKIP1, NOL12, NPDC1, UBA1, WDR1, DNAJC8, DYNLRB1, ATP5F1A, LSMEM2, SDSL, GET4, ADORA1, AGPAT2, ANXA8L1, CAMK1, PPP1R9B, GDF11, FAM89B,
FTSJ3, POLR2H, SLC25A1, ARHGEF39, BCKDK, SELENON, NDUFS2, TIMP3, MCAM, TUFT1, LMNB2, RPLP2, NCKIPSD, JMJD8, ZNF404, LHPP, RABAC1, ASB6, CALB2, BIN1, IFT22, ANAPC5, KIF2C, UBL4A, ARHGEF26,
CHMP6, ITPA, ANKRD2, TBC1D1, UBE2Z, OTUB1, SERTAD1, HAGHL, PELP1, LSM10, LRRC20, UNC45A, TRNP1, PPP1R13L, PHF19, TMEM37, CCDC134, NUDT14, CANT1, CDC34, FLOT1, TAX1BP3, TRIM58, ZNF593, NLE1,
TCP11L1, ECH1, NDUFA2, ENC1, MXRA8, PITPNM1, STMN3, PSRC1, TUBB2A, PPP1R14B, CHD4, CORO1B, CTDSPL, CARD19, LAYN, RPL36, CPNE1, HEXIM1, DUS2, DYNLL2, STK11, PROSER2, MPG, PHLDB1, KIF18B,
HDLBP, CDIP1, MTHFD1, MTFP1, CSRP1, POLR2I, INPP5J, CTXN1, C6orf136, PPAN-P2RY11, KDM1A, ESYT1, NSUN5, CNPY3, WNT6, TRABD, MAN1B1, INTS1, MRPL40, NFRKB, PFDN1, IRF3, NUDT1, KREMEN2, NAPRT,
MELK, SAP30BP, ACOD1, AGTRAP, BRI3BP, RANBP3, SNTA1, NDUFV3, RPP25L, DHPS, GIPC1, EZR, NOTCH3, MAGED2, MECR, APOLD1, TANK, NDUFA9, COA3, CTSH, MRPS9, MAPKAPK3, RBFA, DPYSL3, FOXS1,
TRAIP, ELFN2, EEPD1, TREX1, EFNA4, UBL7, CARD10, UCK1, KPTN, ERG28, RASA4B, RPUSD1, LSM2, DAG1, ADA, RECQL4, CDCA2, C6orf15, EDARADD, PLCD1, GPATCH4, DIPK1B, WDR62, NENF, COG4,
ACTN4, KATNB1, E4F1, PYCR3, TTLL12, DENR, CD2BP2, ACTR1A, RNF138, FXYD6-FXYD2, ISG15, POLR3H, TALDO1, BRICD5, NECAB3, RNASEH2A, MRPS25, FANCD2, SMARCA4, SH3BGRL3, APEX2, DLGAP5, EHD4, SNRNP200, ZNF580,
SPTB, TNIP1, ANKRD52, PHB2, KLHDC3, C1QTNF12, POLRMT, DCTN3, PMF1-BGLAP, HMBS, ABCF3, VPS16, PIKFYVE, CLTB, KIF20A, RGMA, NME1-NME2, PSMG3, PLCXD1, TIMM50, TRIP10, DDTL, SENP3, MYD88, REX1BD,
CCHCR1, RUSC1, EHD2, FIBCD1, TCEA2, MRPL49, DDX56, HRCT1, CCDC102A, AK1, NONO, VARS2, C19orf25, NDUFA7, SLC19A1, MAB21L4, FBL, THEM6, SMAD6, LIMS2, CAPZB, REEP2, PI4KB, CLUH, TSPAN17,
TEAD4, CHTF18, CNN3, LRWD1, FOXRED2, LFNG, NDRG3, WNT5B, OGFR, SHMT1, PPP1R7, MKS1, TMEM98, TNFAIP1, TAF15, SPOUT1, SERPINB6, HACL2, DMKN, NXN, SGSM3, RPS6KA1, GEMIN6, GPN2, MRPL16,
NADSYN1, RBM10, TMEM179B, GNA11, NELFB, PTMA, PCYT2, GRHPR, WTIP, FBXL15, POMT1, ALDH1B1, NT5DC2, P4HTM, PCLAF, MYPOP, CUEDC1, SSBP4, EPHB3, RGS19, PTPRA, TIMCC, PHETA1, NEFL, MRTO4,
GALNT17, VDAC2, ACOT2, ZNF185, PIEZO1, NINJ1, INAFM2, ARF3, CCN2, SREBF1, KRT7, JTB, TMSB15B, RABL6, GSTZ1, SDC2, FBXO2, UQCC2, TPGS1, RNPS1, EFTUD2, NXF1, PARK7, MAP4K2, SNF8,
SFXN3, DGCR8, AMPH, ILKAP, CRABP2, DUS1L, MED25, KIRREL3, KAT8, INF2, RPS6KB2, NBEAL2, RIMS3, NTPCR, RHOT2, CPNE2, TBL3, MICA, SLC27A5, PICK1, PHKG2, SEC14L2, MTFR2, FADD, RTCB,
SLC35B2, IFFO2, CYB5A, RNASE12, HNRNPA2B1, COPS6, LPCAT3, HDHD5, RPLP1, MAD2L2, PLOD1, TUBA1A, SHC1, ARMC6, HOMER3, YLPM1, CMBL, KCNH3, RHOG, ZNF740, UBE2L3, RBM38, TMEM121, PSMD1, ELFN1,
ARL4C, CENPO, TROAP, TMEM205, SYNGR2, RSL1D1, IKBKE, GPNMB, PRMT2IP, TLN1, IGFBP5, RPL18, EIF2S3, APBB1, MRC2, LIMK2, AP2A1, RCC1L, CNN1, SLC25A37, RARA, FAH, METTL1, TSEN34, SDR39U1,
EEFSEC, RBM8A, CCL26, F12, GTPBP3, EXOSC2, EFEMP2, GNAZ, PLSCR3, IMP4, SIGMAR1, ANKRD9, DGAT1, POLE4, TNIP2, CCT3, CD70, MTA3, PLEC, PARP1, QPRT, SEMA3F, PSORS1C1, P3H3, TIMM8B,
FXYD5, MVD, SLPI, SLX1B, WRAP53, WNT3A, GTSE1, RHOC, MRPL20, DMAC1, RANBP1, SERPING1, QSOX1, UBA52, FZR1, ARRB1, TTF2, B4GALNT4, ELAC2, PLCB3, MINDY4, PROC, IQSEC2, SUPT16H, C19orf81,
TAF10, SPPL2A, DDB2, TMEM223, MRPL37, CLPB, FAM174C, NCLN, ALAS1, TXN2, AK5, ABHD14A-ACY1, MANBA, HNRNPC, TIPE1, EPS8L2, PUSL1, ACAP1, AFMID, GLI2, C11orf24, PSMB9, ZKSCAN2, CHID1, GPRIN1,
LMF2, PFKP, TUBB4A, MANEAL, PPP6R2, NREP, WWC3, SRRM5, CDH24, POLE, FN3KRP, CDK11A, VAMP5, PSPC1, SLC25A11, ST3GAL2, SUN2, CCDC28B, CHST12, DNM1, CHCHD6, CLTA, BAX, ZDHHC3, YPEL1,
DRAP1, CENPT, COPS9, ATRIP, ARSI, ETFB, DPM3, MSI2, INO80E, BAIAP2, TCF25, MRPL55, LZTS1, CLDN4, SLC35A4, SYCE1L, VPS51, NIBAN2, SIPA1, FAM219B, FAHD2B, STAB1, HAUS7, UPF3A, SPG7,
ZFAND2B, HRNR, RALY, ADGRB2, FRMD8, FEN1, DCTN2, COMMD1, ZCCHC17, INTS5, TTC1, LDHA, ERBB2, GEMIN4, RAB7B, NRGN, ZCCHC24, FBXO44, ATPAF2, TTYH1, DOC2A, MBLAC1, TGFB1I1, KCTD17, PSMD13,
DPEP3, OSBPL5, RFC2, LDLRAP1, PUF60, CSNK1E, S100A4, RABEP2, ZWINT, NLRX1, CLPTM1, KLC4, PSMC3IP, PDGFC, SEPHS1, BID, CHST14, XPO1, CDK5RAP1, RIMS4, PTRH1, WNT11, FNDC4, TMEM141, POMGNT2,
AHSA1, ESPL1, URM1, KRT14, PIDD1, TNS3, STARD7, DHX38, ZNF467, HEXD, RPS26, ERGIC1, CYB561A3, MIIP, NACC2, RTF2, NECTIN4, QTGAL, MEX3A, FAU, ZC3H7B, SLC48A1, CDKN2C, ITPKA, GSTK1,
DNM2, DNAJB2, RAP2B, TBC1D22A, ENHO, NUDT2, TRPM2, TCFL5, ANXA10, WDR4, USP39, XPO6, PPM1J, NPM3, DPYSL5, ZNF592, ENDOG, ZNF544, VPS25, C1QTNF6, S100A3, FGF1, NAGA, TOR2A, DUSP28,
EHD1, TPRA1, SLC25A19, PPOX, TCEAL2, VDAC3, GADD45B, LYPD6, KPNB1, MAP3K6, FSTL1, LCTL, PRPF6, MED11, ADD1, CCAR2, ASXL1, FAHD2A, DUSP9, RBM6, ST3GAL4, PLXND1, ADAMTS12, ABCB8, SAMM50,
BEX3, TIMM44, DECR2, TNS2, INTS4, TXNL4A, CERCAM, MEIS3, CXXC5, CPSF1, DOK1, GLYCTK, SPACA6, CHLSN, MRPL38, SLC26A6, PLXNA1, ACADVL, NPPB, DDX49, MIEF2, TSPAN9, ISY1-RAB43, QDPR, KLHL25,
CREB3L1, MRTFA, NCS1, PODNL1, BCL11A, HMX2, MOGS, LMCD1, WRAP73, ICMT, AFG3L2, MGMT, TACO1, MAGEA4, ALPP, BCAS4, GCDH, IGSF9, ALKBH7, LAPTM4B, TP53I11, SERBP1, SSH3, TELO2, UBE2S,
SH2B2, JPH3, LETM1, RCOR3, COMTD1, NCAM1, TRIM6-TRIM34, XRCC1, PLCD3, SLC46A1, CHMP1A, POLR1A, ILF3, WDR76, SAFB2, R3HCC1, BSG, HADHA, DOCK2, DRG2, LRRN1, ZDHHC24, SFPQ, POFUT1, STOML1,
KIFC1, HMG20B, FAM120B, ADRM1, PHLDA3, TUBB6, EDC4, SCAMP3, COMMD9, SAA2, MAGEA11, MAP1S, PKN3, SAMD11, CCDC22, ALDH16A1, COMMD5, ZNF581, CGB8, NSMCE1, PCBP2, EZHIP, PLAC9, DUS3L, B9D1,
GNGT2, CHST3, GATD1, PRR14, FADS2, DPCD, HSPA4, TKFC, KCTD2, SH3BP1, MED15, PNPLA6, PIF1, GM2A, OPA3, SF3B2, RAD54L, TTC38, NIN, CALM2, TADA3, HTR1D, TNS1, UACA, DDX24,
RTL8C, PLD2, ZBTB42, PLK2, GPX3, CENPV, ILF2, CCDC85C, ARFIP2, OPLAH, GCC1, SRSF7, COX15, RPS15A, CBX1, CEBPZOS, RASSF4, ACOT1, GRK6, EIF2AK4, MAGI1, DHRS4, CMTR1, JOSD2, UCK2,
MED6, CATSPER1, ERCC2, NISCH, MDFI, PIH1D1, TMEM161A, FKBP1B, TUSC2, LRRC14, LYPD1, NANOS1, PKP2, KNSTRN, GPC4, CUEDC2, CADM3, ADCY6, CRMP1, COQ9, KLC3, PLAT, BMS1, AIFM2, AP1B1,
PKIG, UQCR10, LAMC2, ACAA1, PITX1, NDUFB11, FANCE, MFAP1, GGTLC2, RIPOR2, FAM120C, GTF3C1, ABHD15, CHD6, ATAD3B, SLC12A7, SLC25A23, RNF227, HNRNPA0, IFI27L2, PLEKHG4B, SMG5, MPP3, ANKRD13B, CIRBP,
LDB2, RUNX1, DDRGK1, CS, CAPN5, ABI3, CAMK2G, RPS6KA4, ZFAT, TMEM271, METTL17, RIN1, EPN1, ANXA1, FLYWCH2, HOOK2, YWHAQ, ZMAT5, AP5B1, ACHE, COQ3, GSG1, RNF126, KIF26A, B4GAT1,
SNAP47, KCNMB4, CTU1, PPME1, CORO7-PAM16, BAIAP2L1, GATC, SELENOH, SYDE1, DFFA, WDR5, HDAC1, CBX7, ABHD14A, SCRIB, NUP62, BMP1, DNASE1, PGF, STIP1, PPP6R1, ING5, PPP2R2D, MAPKAP1, CASTOR1,
DMAC2L, ZBTB45, BYSL, CDC45, FLAD1, DCHS2, ACSS2, DGAT2, PRNP

Gene list: BB-62-SZ35_10uM
Dose=10uM, 1-(3,4-dichlorophenyl)-2-[2-imino-3-(2-methylbenzyl)-2,3-dihydro-1H-benzimidazol-1-yl]ethanol targeting CBX7 (Novartis, 2881134)
Link: https://pubchem.ncbi.nlm.nih.gov/compound/2881134
